Gene list: CRCGN015_MCF10A_48H:G14
Species: Homo sapiens
Database: Harmonizome dataset Carcinogenome Chemical Perturbation Carcinogenicity Signatures
Description: tanespimycin 3.33 um perturbation at 48 h in MCF10A (Carcinogenome)
Set type: small molecule perturbation
Association: gene-small molecule perturbation associations by differential expression of gene following small molecule perturbation
Measurement: gene expression by L1000 assay

Increased expression (1000):
PLA2G15 DLK1 CCDC86 KIR3DL3 VPS11 USP19 GPR162 ZNRF2 NUCB2 B3GAT1 CCDC9 TFAP4 ZNF136 P4HTM GHR SHFL KIR3DL2 ZW10 KIR2DL5A ECHDC2 PAMR1 CEL NISCH CCL16 RNF122
CPSF4 APBB1 EPHX1 BCORL1 ACSM5 ATP1B2 OTOR RAP1GAP CXCR4 CNPY3 WRNIP1 SLC6A1 MAN1C1 ABCG4 ZBTB44 ALDH8A1 VAV3 KCNJ6 TRIM62 TTC17 LGMN FOXO4 SALL2 SLC44A1 HCFC1
TJAP1 HOXA2 PROZ SALL1 COLEC10 OR5I1 FAM110A ADAM30 HINFP PLGLB2 ZBTB22 TRIM24 NMBR MKS1 PHF1 ZIC3 GRTP1 ZMYM3 SLC8A2 RBM4B GSTA3 NXF3 CYB5R5 ZNF536 TSHB
GUSB AUTS2 CD160 MTCH1 DNAH7 BBC3 KLRD1 PYHIN1 ETV7 LGI2 CBLN1 RRH MEGF8 ATF7IP2 SHPK MOCS1 HTR6 CNMD PPFIA4 TAAR2 RGN GPATCH3 GRM6 PHKA2 CNPY4
CNNM2 ZNF506 CADM3 ARID5A FLCN TMEM94 ZNF444 GALNS S1PR5 ARHGEF9 AIPL1 SRCAP ART4 CPLX3 ANKRD34C TMC7 KCNV1 DOCK3 NGFR FABP2 PEX5L ADAM21 KCNA4 GPRIN2 INHBC
ARMCX5-GPRASP2 KIR2DS4 WFS1 CALCOCO1 GJC2 MATK AMOT CEP164 OR7C2 TSPOAP1 SDK2 RDH16 SAMSN1 PLEKHO2 CCDC33 PLAG1 CES3 SV2A TMEM212 ADGRD2 OR7A5 KIF13A STXBP5L SLC2A10 PPFIBP2
ZNF384 BEX2 IQSEC2 AP5Z1 EPB41L5 RNASE6 ZNF26 PDE1B GOLGA8N PACSIN1 WSCD1 PPP2R2B BCL11A ZFP91 GML BICRA CUL7 APMAP TMCC2 CATSPER2 ZBP1 CCDC71 ADCYAP1R1 FAM117A F9
PTPN7 POMC MNX1 MAT1A NALF2 PICK1 CRYGB PGPEP1 TERT SLCO1A2 PIP5K1C GLDC CYP26A1 KIAA0319 SLC4A8 ACVR2B ZNF862 ZNF394 HILPDA SEC14L5 MYO16 UNC13A SNTG1 CELSR2 KLRF1
HMGXB3 CYP11B2 LRRC41 NHLH1 PDE1C WASHC5 IL20RA NOX5 SQSTM1 CACNG2 CELF3 SLC24A4 MAGEA8 POU6F1 ARID3B MAGEL2 SERPINB10 EPPIN CHST8 SAFB2 PAIP2B CCDC28A MADD MPP2 KEAP1
TRPM2 GRIN2A TBX4 FUZ TCF15 UNC5C HRH4 ZNF212 ELAVL3 HMX1 FSHB MMP27 ZNF548 SUGP1 SLCO4C1 DRC4 FAM131B KLHL3 RANBP10 BCL9 FGF14 ZNF835 GPRASP1 RING1 CLCN7
SUOX NRXN3 CTAGE1 SCN4A ACAD10 CLBA1 GLI1 SLC10A1 TAS2R4 RHEX TBX19 NOSIP LARP6 ZNF219 ONECUT1 MMAB KIR3DL1 ISYNA1 ZSWIM8 CETN1 ZC4H2 PHF8 TRAPPC14 VRTN HEY2
CCDC85B CLCN1 EFNB3 ZNF76 EFEMP2 ENTPD7 LMBR1L RPRM KIF5A BRS3 HSD17B3 KIAA0319L HCN2 CROT BBS9 HS1BP3 GABRB3 CHST4 SEPTIN4 LZTS3 ERMAP BACE1 PRUNE2 FLRT1 HSF4
KCNJ16 EVX1 OR7A17 EFR3B ENTPD2 TAS2R8 SLC11A2 NOD1 RPAP1 MKNK1 CBX7 SPATA6L AKR1D1 TAF1C CD101 ZNF813 SUPT6H MAP6D1 ZNF507 CFHR3 TMEM254 RNF128 CLEC5A PRH1-TAS2R14 MUC3B
CNTNAP3B IMPG2 SEMA7A SOX10 PRKRIP1 ST8SIA5 CDH20 CD74 SIGLEC6 ARL4D PRTN3 VWA5A PLIN2 FMO3 SCAI SOX3 A2M FRY ASCL3 CYB5R2 KIR2DS2 CDC25A RADX TLN2 GOLGA6B
GPR25 KIR2DL4 OLFML2A SIX6 DPPA4 S1PR2 RCBTB2 DEPTOR THSD4 MEF2D FAM13A PTK2B CDK3 NXPH4 ZNF175 RGS5 ZNF671 POU4F2 PPP1R9A TRIM49B WHRN KIFC3 OS9 GNB3 NYX
CLCN4 KRT32 KIF17 TRPV1 SMIM40 SPSB3 TRMT61A MYLIP PINLYP ZNF816 APOBEC3G ABCB9 DTNB EYA3 DUSP8 HOXC11 SHC3 NANOS1 PTP4A3 AGTR2 PLCL2 IL1RAPL2 ZNF133 ASIC1 GPLD1
ATG10 GFRA4 FLOT1 RASA4B MAPK8IP2 PKDREJ GAL3ST4 SCD5 LHX3 ZNF423 OR10H3 KCNJ5 PPP1R13B PIBF1 FBLN2 CFB TRPV5 EZH1 B4GALNT1 TBC1D8B TSC1 ZNF202 VAMP1 CHD8 CDIP1
DNAH9 MPPED1 ST18 KDM4C PCCA HAO1 FDXR MTMR14 ACAD8 MOSPD3 CTXND1 PNMA3 PHC1 CEP41 LRRC32 PON1 CCDC181 ZNF74 MMP8 SRSF4 ATP6V1G2 KLHDC3 TESK2 SYF2 CABP5
LIN28A SYP CLSTN3 RAB36 SMOX PHIP STIM1 PHF21A LHPP ATF7 ADAM23 AMT ZNF701 FKBP6 DIPK2B ODAD2 SLC1A6 NALF1 CIDEB SNPH SLC30A3 SHC2 KIAA0930 NRIP3 MAPK8IP3
CLEC4M DGKG PLEKHA8 IFFO1 MAGEH1 IL11 TMEM8B DNAAF3 ARAP1 VAV1 CHRM2 NFKBIL1 SOX13 SLC25A22 BRINP1 KRT33B WDTC1 CORO7-PAM16 WHR1 HUNK ARHGEF7 CD300A ZNF514 TEAD3 BRD9
GRM5 VPS39 ATAT1 ZNF91 HOXA3 TMEM151B BEAN1 PLEKHA4 NID1 MS4A3 SCN11A DAGLA ZPBP GFER PPP1R17 ACSM3 TEX15 NR6A1 KCTD2 NCKIPSD ABCA6 BICRAL SORCS3 IFT140 MSANTD2
GPR19 BHLHE41 RARG GNL1 TBX6 VAC14 NCR1 SLITRK2 BAHD1 KCNK5 CEMP1 KCNA1 FAM110D STON1-GTF2A1L DEAF1 KCTD17 HOXA4 SULT2A1 SCPEP1 OR7E24 EIF2AK3 ZIM3 VPS50 ACTMAP SLC17A2
ZNF286A TAS2R16 NOTCH4 ZKSCAN4 KCNB1 NCR3 CYP2W1 EHMT2 APOF IFNA10 SLC25A38 HTR1E GRM3 MS4A5 ZNF93 RNF8 SULT4A1 MNDA PTPRD VPS41 GNRHR LEFTY1 TAS2R9 LHB GRIN2B
BCAM GPR45 CYP39A1 ARHGAP22 CRX NXPH3 GHRH LDAF1 CRY2 ZNF75D ATG2A MTSS2 ZNF107 BEGAIN ZNF205 TAS2R13 DENND4A SYNPO2 NT5DC2 NAP1L3 ANKMY1 RNASE2 ASRGL1 NIBAN1 CUTA
CT55 RIT2 PTPRS CSF2RA ZNF606 CPLANE2 WDR19 GNAT2 ADAP2 MYH15 EEF1AKMT4-ECE2 KCNAB3 DDB2 WNT4 OR12D2 SCN8A SLC9A5 MCF2L GPR3 FAM234B IFNA16 ZNF646 DHRS3 KCNMB4 BSDC1
SOD3 DDX11 TUBA8 ZNF154 PPFIA3 GRM4 CYBB KCNK10 TASL CST8 ZBTB39 KCNJ9 CNTNAP1 FLT1 TRPV6 ZNF446 IL36A IL1RAPL1 SEMA6B COLGALT2 GHRHR ACKR5 GAGE1 SHOX2 N4BP2L1
BSN BCL7A TRPM3 GGA2 DRC3 ABCB4 SLC19A3 HPS1 ABCB1 CALCB FSCN3 BSCL2 CYP2A13 ABCA2 RNF43 IL25 GABRB2 SLC26A1 ZNF157 CELSR3 RTL8A AGK DACH1 KRT38 ZP2
FOXJ2 COL18A1 AOAH CCDC82 F2RL2 SNTG2 HRK TAF5 A4GALT ANKRD44 ATG13 POLM RASAL1 GABRA6 GFM1 CDK19 SPON2 SMARCA1 TRIM11 UGT2A1 ITGB3 RAB26 RGS6 RAPGEF1 BCKDHA
CFAP410 SLC22A13 RNASET2 IL22 TENM1 ZNF385D MAP3K19 LPA WIPI2 SGPP2 ZNF221 TAAR5 ROM1 KCND1 DENND2A SLC6A5 DGKB SLC14A2 RNF17 G6PC2 HAND2 CEP162 FPR2 TSPYL2 ZNF222
KIAA1614 KDM7A MGA PLEK ZBTB3 FAABTP ZFR2 IGSF1 HAUS2 PLXDC1 KLHDC2 APOL1 ADH1A PREX2 CYP7B1 EDA SLC17A5 POU2F1 DHX16 ZNF574 WDR46 CNTN2 ST8SIA3 UGT2B4 EPB41L1
GPR85 KLHL26 SERPIND1 B3GALT1 KCND2 SIRPB1 TPO HLA-DRB1 SLC28A1 BPNT1 UCP2 BMP7 TBC1D17 DNAAF1 EMC10 REC8 LOC124907012 HID1 POU5F1 CHRNA10 CA5A PSG2 FASLG TPP2 ABCB11
FASTKD4 SSBP3 LMAN2L NAA40 LRRTM2 NPHP4 RGL2 SLC15A3 PDE6A PAFAH2 SLC2A4 FBXO42 GBA1 SPINT4 PRSS23 MAP3K11 FAXDC2 SLC7A8 ARID5B GRM7 LOC102725023 PAX8 KLRG1 CA14 CYP3A7-CYP3A51P
MCF2L2 OR1E2 UGT2B10 GJA4 FCAR GGA1 CPNE6 CUEDC1 BTBD8 AAK1 RNLS TMEM143 CDH22 CTSO PRKACG INSM1 MYO1F RAB3IL1 NEUROD2 ADCY9 OR1D2 FAM153A CD5L DNAH6 GPATCH2L
DNAH2 CFAP69 SPIN2A DDX25 TMEM53 ZNF225 AZU1 MASP2 VPS16 BCO1 EEF1AKMT3 SLC12A9 PLA2G7 RAVER2 CLDN6 ITIH4 IRF8 PLA2R1 OVGP1 MOSPD1 C5AR1 NAV2 CARD14 MLLT3 MARK1
SHOX BRAF CADM4 SPTBN5 SLC22A17 TRPC6 MC5R PPM1E LOC124903372 MMP24OS SERPINF2 ZNF282 CYP2C8 IFNA21 RGS17 MED9 NLRP3 E4F1 TMEM144 ZNF492 NAA11 ANGPTL2 MAGEB4 BAIAP3 FMO4
DNAI4 FOXJ1 TRIM49D2 SYNGR1 CIC LIM2 POU2F3 CNKSR3 UBQLN3 DNAH17 PARP11 TRIM45 GJD2 GH2 RND2 DIAPH3 NFASC PLCH1 SLC17A6 PGLYRP4 CDKL3 HTR3B WBP2 NFRKB SCN1A
MROH9 OR1G1 DAB2 KIT ELAPOR1 CD33 GLYAT ARHGAP9 CCL7 SARM1 MAPK8IP1 UPK1A ARMC9 DNASE1L2 RAP2A ZMIZ2 CELA2B CHRD CHD9NB TEX14 SRD5A2 GRAP2 VPS52 NPY4R2 MMRN2
TSC2 SNTA1 PMFBP1 CYP2C9 CMTR1 LRRN2 PLPP3 GPR143 OR7C1 NRIP2 STAT2 ATRNL1 GABARAPL1 SLC2A14 SP4 SLC15A1 ZNF235 ZNF500 FGR SH3BP5 TTPA ACTL8 OSER1 NOP53 SAMD14
FAM174B ADD2 SLIT3 VTCN1 NLGN3 L3MBTL1 FCGBP ZNF611 SSTR3 TOPBP1 B3GALT4 LBP NRSN2 VASH1 PECR SLC5A3 USP47 CCDC30 KRT35 ERCC3 COL11A2 ZNF85 SYT13 INPP5B CD8A
CCDC169-SOHLH2 CNGA1 SMARCD1 SLCO3A1 MBTPS1 SLC47A1 ATXN2L ASIC2 DDO ZNF292 WNT2B CNKSR2 DMWD GABRA4 CEP250 CRYBB1 LGALS13 ABL1 DLEC1 GALR1 PDGFRB GIPR MAGEC3 CCDC81 LHX2

Decreased expression (1000):
RGS2, KRT14, HSPB1, ANXA3, MSMO1, MYC, MST1R, SLC35F2, GTF2A2, TXNDC9, SLC25A46, ELOVL6, JPT1, ACOT9, AKT1, TUBB6, ARPP19, G3BP1, GFUS, ABCE1, CMC2, CD58, FGFBP1, MRPS16, LYPLA1,
S100A14, BZW1, PDCD10, PPIC, HACD2, IARS2, ACTR10, TIMM9, FHL2, SAR1B, HSPE1, CNIH1, PRELID3B, POLR2K, MIS12, PCNA, PRMT5, ENOPH1, AKAP11, RALB, MOCS2, TMEM14A, TMEM267, HIGD1A, UQCRC2,
CDC123, MICA, ZDHHC6, BCL10, PIGH, PSMG1, ANXA7, S100A8, FKBP3, RUVBL1, CCT4, DECR1, PRKAA1, CDKN3, PSMD10, WDR12, TSPAN3, MRPL3, HNRNPAB, CAB39, GCH1, CDK7, NHP2, RWDD2B, MEMO1,
BCAP29, KCTD3, MAPK1IP1L, FASTKD3, CCT5, YME1L1, SMYD2, UROS, HACD3, NDUFB3, IMPA1, RPRD1A, MCUR1, RMDN1, TARBP1, DCK, SLIRP, PCMT1, TARS1, PPP2CA, KIF14, UBE2N, MRPL12, S100A10, YIF1A,
CLIC4, CDK1, CYCS, SIGMAR1, MEX3C, CDC73, OAT, NOLC1, SNRPG, AIMP2, UBA3, HDAC2, HNRNPF, SNRPD3, MRPL42, SHOC2, LDHD, ADO, ORMDL2, MPZL1, LOC128966597, CCT7, SLC25A3, UEVLD, SLC25A32,
PBK, ZBTB35, EMC6, DYNC1LI1, STAT1, S100A3, ABI1, PSMD8, NDUFB6, SLC30A9, KCNK1, LIN7C, IDI1, NDUFB5, LINC02762, GMFB, TMED7, PFKP, PIK3R4, MTX2, IARS1, XPNPEP1, ASCC3, CYP20A1, PYGL,
EIF4E, MRPS7, MAD2L1, CAV2, RAB4A, KRT7, SYNGAP1, KPNA2, STN1, CSTF1, S100A2, HARS1, ARL5A, UQCRFS1, TNFRSF12A, COMMD8, COQ2, CDC20, COL17A1, CCT3, LAMC2, POP5, NEK7, SPRR1B, TMEM185B,
ZBTB11, DHX29, RDH11, CCNA2, ITGA6, CEP55, PPID, KLF10, TIMM23, HAT1, BICD2, MTPAP, ARPC5, WASHC3, LGALSL, FLNA, MRPL19, HLA-DRB4, EXOC5, SKP1, SERPINE2, UTP11, SELENOT, OXSM, MAT2B,
PSMA3, EBNA1BP2, HSP90AA1, TIPARP, PALS1, RAN, PDCD6IP, GNG10, ATP5F1C, ATP5MC3, FBXO3, NUP37, IL18, ADRB2, ERH, MT2A, FSTL3, MPC1, UBE2K, GDE1, AP1AR, FERMT1, ARF4, SPPL2A, LDLR,
TMX1, SPTLC1, VDAC1, PNPO, EIF4G1, TWF1, COMMD3, CGGBP1, SLC31A2, TGFBR2, NOP16, DLGAP5, UBE2D3, ATOX1, BOP1, SH3TC1, PTGES, GMPPB, PLK2, FABP5, BAG3, MAPKAP1, CRLF3, CNBP, TSNAX,
STAMBP, RXYLT1, SUB1, KRT6A, TMSB4X, OXCT1, PRPS2, UQCR10, HEATR1, NCBP2, COMMD10, UCK2, PITPNB, UCHL5, KMT5A, RTRAF, PPP3CA, NPY, NAA35, UBE2E1, ALDH1A3, RHOC, GOLT1B, POLD4, MCL1,
SPDL1, SGCB, PRMT3, F3, ASDURF, WSB2, GPSM2, CENPN, NCOA4, ACTR3, KRT10, CD320, MVP, KANSL1, NETO2, PSME3, NIT2, PEX2, CSK, TMOD3, YWHAQ, TMEM168, PDSS1, F2RL1, CALM2,
TAGLN2, TMEM33, KRT81, KRT16, MARCHF7, RPP40, SGPP1, CEBPG, MTHFD2, NME1, RTCB, POTEF, MAP7D1, NFKBIA, FER, PRSS3, RPS29, COMMD3-BMI1, CISD1, EFEMP1, VBP1, VMP1, DMAC2L, CSE1L, CASP7,
ANXA2, RNASE7, DPM1, LAMTOR3, TPM4, CLOCK, CAP1, EPHA2, DKK1, RNFT1-DT, ETNK1, TRAPPC3, MRPL15, SEC23A, PLEC, IRX4, RPS15A, DIMT1, UBE2G2, C1QBP, EAPP, DCTPP1, WDR43, PSMA4, KIF23,
ID3, BPNT2, RABGGTB, TSPO, INTS13, EMC8, RALA, PTK6, MAPKAPK2, UBE2NL, CAPRIN1, DEPDC1, DYNLL1, CCT6A, SET, TUBG1, KIFBP, RHOA, TMEM50B, CYP51A1, NT5C, S100A9, FAM216A, EMP1, GGNBP2,
COMMD1, MAPK1, PKP3, CSNK1A1, NDUFS1, ADGRE5, CDK2AP1, PRSS2, PCDHB11, NLRP2B, DNAJB1, KIF20A, ANAPC10, LAMB3, SREBF1, H2AZ1, EIF2S1, SNRPE, CORO1C, CNRIP1, PRDX1, MARCHF5, ZNHIT3, RFK, CBX3,
TACC3, STXBP2, ZMYND11, VPS4B, FGD6, DNAJA2, SH3D19, BCAR3, APEH, CDC45, PIGP, GTF2H5, GINS2, HMGCR, TBCB, CENPA, DYNC1I2, TFB2M, SLC7A6, CCDC59, CAVIN2, POLR2I, MAK16, LAMTOR5, PPP6C,
EPRS1, RSU1, XPO1, KRT17, NMD3, SPRR1A, DUSP14, WDR1, TUBA1B, LARP1, IDH3A, ALDH18A1, CNN2, PITX2, CAPZA2, THAP1, TUBA1C, CBX1, MBOAT2, TMEM165, FTSJ1, STOM, LYRM2, HPRT1, LANCL1,
PLSCR3, ATP5PB, UNC119B, CRK, GRPEL1, NDUFA8, MCTS1, DCTN6, SLC6A15, DNM1L, DYNLT3, MRPL40, HSPD1, GLRX2, CCDC6, LYRM1, SRMS, PSMA6, ITGAE, RPS6KA3, EGFR, METTL8, ARMC1, SKIC8, PDLIM2,
G3BP2, ATP5PF, ATP5PO, SCD, LRFN4, PLK1, TMEM106B, SRSF3, RAB23, B2M, YWHAB, MAPK9, BLVRA, DSTN, MFN1, YIPF5, MRPL39, MED7, CHMP6, ITPRID2, CCND1, TM2D3, GAS2L1, VRK1, ARL6IP1,
TSEN34, TMSB10, ADI1, ADPRM, MAT2A, PRC1, HMGCS1, ZNF207, SMAD2, COPS4, CEP170, ENTR1, CNOT7, MOB4, KRT6B, CYTL1, LOC124905557, AGMAT, GABARAPL2, MISP, PITRM1, CKS2, TRIP13, GUF1, PPCS,
NRBF2, RPS6, UAP1, ADAM15, GEMIN2, HINT1, SELENOW, ENY2, YAF2, RPS5, GIN1, IER2, SLC25A5, CD59, PSMD14, HSPA8, ZMPSTE24, CAPZA1, NME2, MTHFD1, GRHPR, LSM8, ARSJ, PHLDA2, ENDOG,
HMMR, TMEM14B, BCLAF1, MBIP, ATP6V1G1, DCXR, UTP3, SACM1L, EIF3J, COX5A, PTGES3, ERBIN, SOCS6, PCBD1, VAPA, ACTR2, TASOR2, ATIC, RAI1, RIOX2, RBFA, SRRD, SPRR2B, HMGA2, ITGB6,
SPOP, REXO2, MFAP3, MTDH, ACY1, KIN, CCN2, MCM10, TWSG1, DENR, TCF21, CHMP2B, LGALS3BP, DCBLD2, PTPN13, SPHK1, ANXA5, MDFI, GPN3, COX7A2, TAX1BP3, LPIN1, RPL30, NDUFB1, INTS12,
SEC11A, NCKAP1, KIF5B, CBR3, HNRNPR, ZFAND1, BTBD1, RPL26L1, TNIP1, KIF18A, RAP1GDS1, GART, FXYD5, SOX15, PANK3, NUP54, EIF4EBP3, MYZAP, PAICS, NDFIP1, TOR1AIP1, SDHC, COA3, AGPAT5, MRFAP1L1,
KIF2C, EIF1, GNAI2, YWHAZ, BHLHE40, CSNK1G3, RNF11, RAB11A, ARHGAP12, MGST3, DCTN4, UTP20, NEDD8, TMX2, CRLF1, LRBA, CHPT1, RRP15, MED17, DGKH, NDUFAF1, PFDN1, SMTN, NUBPL, MED28,
CENPS-CORT, GRSF1, FXN, ATMIN, TMEM126B, DSG3, LEPROTL1, PARP1, TMEM11, PLEK2, PAIP1, PPP1R8, FLRT2, SLC25A24, CIRBP, POLE2, PDS5A, BCS1L, GGH, LAPTM4B, PRDX5, DCLRE1A, STAT3, SEC24B, TJP2,
TTPAL, DNAJC9, DGAT1, SRSF2, PDLIM5, CALM1, HMGN1, ANP32B, CHMP5, PIGF, PWP1, EFNB2, GPD2, TTLL12, DUSP6, STOML2, CDCA3, SEPTIN10, CAVIN3, CENPX, HSD17B12, RANBP9, RPP38, CHD1, RBX1,
TSPYL1, NGRN, KDSR, RHCG, APPL2, IDE, TEFM, CTSC, IFRD2, ECT2, SERBP1, PON2, TIGAR, TMEM100, PUF60, CRCT1, CLTC, FDFT1, DHRS7, SDHB, LUC7L3, ODF2, MRPL35, PRPF18, RAB22A,
KARS1, YTHDF2, DCTD, ABHD3, ATP5F1A, BAG2, RAB7A, SPCS1, CKS1B, SLC39A6, RPS7, MRPL17, SCYL2, PEX13, RPL39, UBE2L3, UBC, TM9SF3, SHCBP1, MRPS35, SNRPF, CHUK, CMPK1, HEBP1, TMCO1,
PPP1CA, ETHE1, LSM1, TMEM43, SOAT1, ITCH, PRDX4, TIMM13, ULBP2, CFAP20, FPGS, ATP5F1E, AP2B1, SEH1L, UQCRQ, VPS26A, LAD1, SNX17, ETF1, CKLF-CMTM1, PPA1, RNF103-CHMP3, AIDA, NDUFC1, DTL,
DARS2, ACTG1, RPA3, PPP2R2A, YAP1, AKTIP, VIL1, ANP32E, ACSL3, LSM3, NOC3L, CARMIL1, PLGRKT, NDUFA7, C1GALT1, HMGB2, CAPNS1, LYSET, GRID1, GEMIN6, AIMP1, RANBP2, P3H4, KRR1, TIPIN,
ZNF185, ESRP1, KCTD9, RPLP0, SUMF2, GDI2, NDUFAF4, THBS1, COX6B1, SIAH1, PRMT1, MRPL58, TCP1, NPM3, SSR1, GCSH, GTF3C4, ARF1, CLTB, RPL17-C18orf32, ACTR1A, NDC1, POGK, PAQR3, SRP9,
ARF6, RAB5A, SRP72, RNF14, SUCLG2, DHX15, SEPTIN11, GJB5, CEBPZ, SLC52A2, ARL6IP5, ACTN1, PNO1, NUP93, ESD, CLNS1A, DDX10, OSMR, RPL32, EXOSC9, ANKLE2, CCL18, SERPINE1, VAMP3, ATP5MC1,
INPP4B, PARP2, GJB3, CSTF3, PALB2, GOLM1, LDHA, GMDS, CBFB, CLINT1, CCNB2, STXBP1, PFDN2, POLR2B, ATP13A2, CACYBP, ETFB, DDTL, NARS2, FN1, MRS2, GPR87, DSC3, AK6, TTK,
NEK2, MRPS15, CD46, RDX, SNAI2, CHMP1B, NDUFA3, ANKRD40, UBE2V2, MAB21L2, ZDHHC24, ANXA8L1, RMI1, COMP, CD151, BTG3, PTS, PTPN11, RRS1, RCOR1, ID1, PRKAR1A, RABGGTA, ZFYVE21, PPP1R2,
NUDT21, MTCH2, UBP1, MIDEAS, CRY1, B3GNT2, LOC102724428, LOC128125822, ATP6V0E1, SPAG1, DOLK, AVPI1, GOLGA7, GALNT10, GTF2E1, POLE3, BIRC5, KRT76, SSBP1, GOLPH3, PRKRA, MTG1, RACGAP1, NDUFS4, MTIF2,
EIF4A1, SMC4, RPS26, FASN, GOLT1A, FKBP5, CCNI, CHSY1, DBR1, GALNT1, COLGALT1, NAA15, PEX11B, ZNF281, MRPS14, ACOT7, IL32, PDCD5, RPS3A, TMA7, GNG12, FRS2, H3-3B, DDA1, FOSL1,
MRPL34, COXFA4, ZWILCH, ADSL, LOX, YTHDF1, ELOVL1, NAE1, NARS1, HNRNPK, IER3, KRT5, GSTP1, GPHN, PTDSS1, SLC16A7, DHCR7, RPP25, TMEM147, RNPEP, PPP4R1, CDC23, DEK, MACROH2A1, GNA11,
TIMM17A, NCK1, SEC61B, BOLA1, DDX1, NOP56, SLC25A11, MRPS27, USP1, RPL12, COPS8, KPNA3, SLC12A2, SACS, PALLD, CDK6, IFIT5, THAP12, HP1BP3, GNG5, RPS13, TEAD1, APRT, MTMR6, RPL9
